# LJP006 HME1 3H-torin-1-0.12

Organism: Homo sapiens
Source: Enrichr library LINCS L1000 Chem Pert
Set type: genes differentially expressed after treatment with a drug or compound
Resource: https://clue.io/

Up-regulated or higher (78):
PTX3, TRDV3, NPC1, FOSB, LITAF, TRD, GADD45A, JAK1, CXCL3, PTPN13, FHL1, ZC3H12A, AMIGO2, ANGPT1, STX1A, CLEC2B, MFAP5, KLHL21, STMN2, MAP7, H2BC8, CD24, BIRC3, CCL20, JMJD1C,
PIK3IP1, KYNU, MAN1A1, HBP1, MAP3K8, MAFF, ELL2, NEDD4L, PTK2B, ZSCAN18, KIF5C, CBLB, TSC22D3, NRGN, DUSP5, ABCA1, CHIC2, SOD2, PTGS2, CXCL1, GNLY, KLF7, RND1, TNFAIP3, TMT1A,
ADGRG6, RIOK3, CD55, BIRC2, SERINC1, GADD45B, ALDH1A3, ATF3, H2AC6, ARID5B, RND3, DKK1, KLF6, NUPR1, IGHM, ICAM1, EMP1, CLEC3B, CCN2, BMP2, CD44, VNN1, EFNA1, CDH11, PMAIP1,
PRKACB, GRAMD2B, SOX9

Down-regulated or lower (42):
MAGEA3 CHN2 DHRS2 POLR1C OLFM4 CDC25A HHEX KIFBP SLC5A6 FABP6 DDIT4 BST2 ALDOB RRS1 MAT2A KRT13 YTHDF1 NAT1 NTS RNF128 LAPTM4B CDH2 ALB ADO JMJD6
GSTA1 HSPA1A SLC30A1 WFDC2 LEF1 SPP1 TSLIG3A GAD1 PODXL HOXB7 DICER1 MAGEA6 IGHM TFF3 PDE8B ZMYM2 GYG1
